Set: CPC002 VCAP 24H-vincristine sulfate-10.0
Species: Homo sapiens
Database: Enrichr library LINCS L1000 Chem Pert
Set type: genes differentially expressed after treatment with a drug or compound
Resource: https://clue.io/

Up-regulated or higher (57):
HNRNPH2, ELF5, ATG12, ZNF132, STX1A, DGCR11, CEP97, EPHX2, CAT, PATJ, APOE, KATNA1, PHGDH, TDRD3, TANC2, GOSR1, PRKCH, ASPN, TBC1D1, DEFB1, CDC16, NOX1, NRIP3, DTX3, DNAJC4,
TNFRSF11B, CREBL2, PTGES, NAP1L1, CEP104, CYP51A1, CCDC144A, ASB4, STAT5B, KRT4, ADCY2, CHRNA4, GAPDH, MACF1, TAPBPL, FERMT2, CHIC2, C5, CHRM2, EZH1, PDE4DIP, HOMER2, ITGA8, TAX1BP1, ITGB3BP,
IFRD1, ARHGAP19, AASS, MVB12B, PPIA, MIA2, NEMP1

Down-regulated or lower (38):
ADCY9, AFF1, AMOT, APOA1, ARL4A, ATP2C1, BMAL1, CADM4, CIB2, CNOT8, CRYZ, DCHS2, DNASE2, DPM3, FASTKD2, IFI44L, IGFBP1, IGFBP2, IKBKB, INTS3, KDM3A, KYAT3, LMX1B, MMP1, NR3C1,
NR3C2, PDIA6, PLEKHJ1, PRKACA, PROS1, RECK, RPAP1, SYPL1, TAF1D, TIPARP, TP53BP1, UBE2J1, WIPI1
